Organism: Homo sapiens
Source: Enrichr library L1000 Kinase and GPCR Perturbations
Set type: genes differentially expressed after knockdown, knockout, mutation or overexpression of the named gene
Resource: https://clue.io/

Up-regulated or higher (300):
LPAL2, DAZL, GLRA1, CDKN2A-AS1, GK2, LINC00837, NFE2L2, SMAD5-AS1, ATXN7L1, LINC01587, SIRT4, TAS2R7, NCKIPSD, LOC400084, VENTXP1, PGK2, ACHE, GCKR, DHDDS, C14ORF56, GARNL3, ADAM30, TRPC5, KIFC3, HPS1,
IL13, GGTLC2, GLP2R, PLSCR2, LPCAT3, HYAL4, KIAA1614, GPATCH4, CABP2, OPRD1, H2AC13, KRT19P2, FBXO22, GRIA4, H3C6, RARB, HR44, HERC3, VHL, SLC35C1, ADCY10, OR7E156P, GPR173, WNT6, KRT33B,
CLTB, SIK2, KCNH1, H2BC17, MUC3A, ACTR8, BTG4, FOXN3-AS2, KRT33A, IDI2-AS1, OPN1SW, DSCR4, ZNF343, H4C4, SLC11A1, FSCN2, G6PC2, VIPR2, MAP7D3, SMIM2, POU4F3, TRHR, CATSPERG, LOC100130354, HAND2,
CCDC71, ANGPT4, TARS1, SLC11A2, HCN4, PRPS1L1, SH3BP2, MRPS18C, SNTB2, CTIF, UBXN1, LOC100287483, GOLGA8G, TAS2R4, GRIN2B, HCCS, NSUN7, SNX29, DMPK, LGALS13, LINC00574, KLHL29, RTL10, GBX1, RENBP,
ADAMTSL4, OR2B6, MC3R, TREX2, MIER2, TAT, CLCN5, FCGR1A, RPGRIP1, OR7A17, KRT32, ABTB2, PDGFA, TULP2, CLN5, DGCR5, H2AC4, GID4, A4GNT, MAML3, OCM2, OR3A2, BAIAP2L2, NPC1L1, TFDP3,
OGFOD2, DRD3, NR0B2, RNF17, IL17A, ABCD2, XPNPEP1, MVK, GPR137, ULK4, KRT37, RPS16, ACR, LINC01565, RPS14, SLC22A17, TRIM15, MYO7B, APEX2, ICOSLG, MOGAT2, TSSK1B, CTNS, AP5Z1, CHRNE,
PLEKHG3, OR10H3, CCDC134, CCDC9, GORASP1, ST3GAL4, PRR34, DUS2, CFAP74, PPIL2, SPR, RBMXL2, H2BC3, ATG4B, SSX3, CTAGE11P, ADRA1A, MINK1, RFPL1, AGRP, KRT35, FCN2, GPR135, MAP3K9, EIF1B,
P2RY4, MADD, ZBTB7A, LOC440792, ZC4H2, ZMIZ2, ADAMTSL2, SEC14L3, CCDC70, HHLA1, WRNIP1, OR2B2, C11orf24, DIAPH2-AS1, TRAF2, NR1I2, KCNAB3, TBC1D1, PKDREJ, ZNF154, SHCBP1L, DKFZP434A062, GRIP1, APBA3, LIM2,
CHRND, BORCS6, NRL, RXRB, CARD10, COLQ, MTSS2, TMPRSS6, H4C7, ANXA2, NOX3, LYPLA2P1, CTAGE1, OXCT2, CLCN4, H2AC15, HTR1A, IFNA16, NFATC4, TRPV5, OGG1, SPAG11A, PAPOLB, MOS, B3GALT5,
SLC25A30, IZUMO4, IFNA7, OMP, FN3K, SARDH, ESRRB, ALOXE3, SYT12, LOC92249, FOXD3, KCNV2, RPL7, LILRA5, PRLH, PPIA, TAS2R16, RNF126P1, PAX3, RPS7, TMEM143, VPS50, EDA, CENPE, FAM204A,
TMSB10, LCOR, HMCES, IFNA10, PIWIL2, YTHDC1, CEP41, SCLY, BIN3-IT1, ZNF335, GIPR, NCDN, ELK4, FBXO4, ZNF79, SPATA31F2P, IL10, DUSP21, NEU3, KRT84, SLC12A4, SNX6, ZSWIM1, RAD54L2, COLEC10,
ADGRV1, SSX7, BCO1, NUDT7, ADAM18, CPS1-IT1, HLA-DRB4, SEMA7A, IFNA4, PTH, CAPN10, APOL5, ZC2HC1C, HDAC6, KRTAP1-3, ESS2, HAAO, NFKB2, CAPN11, IL22, ACOX1, IFNA2, RBM34, TAAR2, MTMR12

Down-regulated or lower (300):
CYB5R4, SRPK3, KIF3C, HAUS5, TRPC7, RUNX2, MKS1, SPACA1, TRPC1, TBX5, HGC6.3, LOC100507164, COPS8, MYL10, PSRC1, DLGAP1, DLX4, LRRC75B, ZNF174, GABRA3, FGD1, NAG18, EEA1, NUP54, MYO9A,
RPL13A, SMYD3, NAT8B, MTRF1L, CEP83, POU6F2, TMC7, KIAA0586, ZNF250, RPGR, CDK13, SNCG, ZNF749, HUNK, USP24, NIPSNAP1, MYL3, OR12D2, NACA, FAM149B1, RIPPLY3, ZNF184, CDK5R2, CALML3, STAMBPL1,
CCDC30, ZNF549, CDY1, GNAI2, ZNF839, GJB1, RAPGEF4, KHDRBS2, HUWE1, GPD2, FUBP1, ITFG2, FGF8, TBX1, PHC3, HS3ST3B1, TRMT44, PHF24, CNGB1, TAS2R10, ADCYAP1R1, TBX4, LOC100130331, CYP2A7P1, INO80B,
PBOV1, PCNP, AHI1, CLUL1, EBF2, OR52A1, ATP2B3, ZNF639, STAT2, TPT1, SOS2, LIG3, RPGRIP1L, NUDT6, EFCAB14, ZFR2, UBC, BTBD7, ENTPD5, USH2A, EXOSC1, PRDM13, NRAP, TCAP, ABI2,
FRS3, KALRN, WNT8B, ORC3, PDSS2, DRP2, POLH, RPL24, OR51E2, PRKG2, DNAJA3, CEP162, SOCS3, BTC, TSPY1, OSM, ADRB1, PTMA, ADARB2, USP12, PEX5L, RPS27A, SYNJ2, SH3GLB1, SEL1L,
LOC100287590, PAPPA2, NR4A3, CEP135, LINC01963, KLRA1P, CYP2U1, SLC22A6, RAB40B, HDAC3, ZNF814, IGHG1, RDH8, TBCE, SPAST, ZNF682, CHERP, R3HDM1, HNRNPA3P1, RPN1, FLJ42627, MAX, EEF1G, NUP205, CYBB,
B4GALNT1, IMPG2, CNGB3, FEZF2, FEZ1, PRY, SPRED2, NEUROD6, DCLK2, B4GALT7, STAM2, CROCC, DELEC1, GPR75, L3MBTL1, SPHK2, KIAA0408, LOC100131510, PPP4R2, POU6F1, IGH, SLC35B1, OPRM1, LZTS1, C3orf36,
RPS3A, PRKAA2, PTPRO, OTUD7B, RPL3, SLC19A4P, CYRIB, TRPC4AP, CIB2, CACNA1I, RREB1, RBBP9, SLCO5A1, FLT1, SSTR2, VGF, PDK2, SPATA1, TBX6, KAT7, SIK1, LRAT, MAPK8, NPY2R, NPHS1,
RPL5, TDRD3, AP4S1, DNAH7, RACK1, AMN, CFAP43, ORC4, PREP, RGS6, GRIK4, FARS2, LINS1, PEX1, SPATS2, PART1, FLJ11292, RBP3, KIAA0319, LOC100272228, NPY6RP, RAB3A, ZNF675, SLC13A3, NOL12,
TUBB7P, NOS1, GALR1, ACSL6, ZNF43, TESK1, ADAMTS8, ADGB, SFSWAP, MAP3K2, RTF1, ADCYAP1, ENOPH1, RPL9, KCNB2, CDCA4, RIF1, PDE6C, CXCR3, SLC45A2, CACNG3, HABP4, ZNF93, ATP1B4, KLHL3,
MRNIP, MRTFA, KRT83, UNC13A, CSPP1, LRRC41, CORT, ATG5, GABARAPL3, KCNMB2, LAMB4, C13ORF41, POM121L2, SLC17A4, EMILIN2, KCNH6, HSF2, EIF2S1, CAMK2A, FAM66D, ZNF257, PAK1, DEDD, TTTY2, ACTG1,
PDE4D, MTOR, TPPP, MAST1, MOB1A, PRPF40A, C9ORF38, HES2, ZNF440, TM7SF3, ELOA2, TP53TG5, GEMIN8, FAM120A, SNRNP27, ERCC8, CEMP1, SLC34A1, MSH3, L2HGDH, MTNR1A, MYEF2, OR10H1, PRMT8, SUPT3H

Gene list: PRKCI knockdown 96h PC3
